# BRD-K82484347_GSK-J2_A375_24_h_3.33_um

Organism: Homo sapiens
Source: Harmonizome dataset LINCS L1000 CMAP Signatures of Differentially Expressed Genes for Small Molecules
Set type: small molecule perturbation
Association: gene-small molecule associations by differential expression of gene following small molecule perturbation
Measurement: gene expression by L1000 assay

Increased expression (25):
1060P11.3, AGTR1, AK1, CD24, COXFA4L2, ERBB3, FOLR1, GAS1, HSPA2, ID4, KLK6, KRT6B, LGALS1, LXN, NEBL, PERP, PIGB, PLA2G2A, RNASE4, SLC27A2, SPINK4, TCN1, TGFBI, TGFBR3, YME1L1

Decreased expression (27):
- RGCC (regulator of cell cycle)
- GLUL (glutamate-ammonia ligase)
- MICAL2 (microtubule associated monooxygenase, calponin and LIM domain containing 2)
- MPP1 (MAGUK p55 scaffold protein 1)
- FYB1 (FYN binding protein 1)
- TRBC1 (T cell receptor beta constant 1)
- PTPRC (protein tyrosine phosphatase receptor type C)
- ARG2 (arginase 2)
- BPHL (biphenyl hydrolase like)
- COL1A2 (collagen type I alpha 2 chain)
- RRAS2 (RAS related 2)
- PCP4 (Purkinje cell protein 4)
- AQP3 (aquaporin 3 (Gill blood group))
- DKK1 (dickkopf Wnt signaling pathway inhibitor 1)
- LYPLA1 (lysophospholipase 1)
- MSMB (microseminoprotein beta)
- MT1F (metallothionein 1F)
- TGFA (transforming growth factor alpha)
- PECAM1 (platelet and endothelial cell adhesion molecule 1)
- BCAT1 (branched chain amino acid transaminase 1)
- SHB (SH2 domain containing adaptor protein B)
- KCNJ16 (potassium inwardly rectifying channel subfamily J member 16)
- HGF (hepatocyte growth factor)
- ZMYM2 (zinc finger MYM-type containing 2)
- ANXA1 (annexin A1)
- ID1 (inhibitor of DNA binding 1)
- TNFRSF21 (TNF receptor superfamily member 21)
